CPC019 MCF7 6H-BRD-K31706415-10.0
Homo sapiens, Enrichr library LINCS L1000 Chem Pert

Set type: genes differentially expressed after treatment with a drug or compound
Resource: https://clue.io/

Up-regulated or higher (78):
- BTF3P11 (basic transcription factor 3 pseudogene 11)
- STX1A (syntaxin 1A)
- ZNF839 (zinc finger protein 839)
- GGTLC1 (gamma-glutamyltransferase light chain 1)
- ASMTL (acetylserotonin O-methyltransferase like)
- CLU (clusterin)
- C5 (complement C5)
- RPA2 (replication protein A2)
- POLE2 (DNA polymerase epsilon 2, accessory subunit)
- ANP32A (acidic nuclear phosphoprotein 32 family member A)
- CCL25 (C-C motif chemokine ligand 25)
- HSD17B11 (hydroxysteroid 17-beta dehydrogenase 11)
- MIA2 (MIA SH3 domain ER export factor 2)
- DLEC1 (DLEC1 cilia and flagella associated protein)
- ADH5 (alcohol dehydrogenase 5 (class III), chi polypeptide)
- ZP2 (zona pellucida glycoprotein 2)
- FCAR (Fc alpha receptor)
- DYRK2 (dual specificity tyrosine phosphorylation regulated kinase 2)
- CCDC144A (coiled-coil domain containing 144A)
- CPA4 (carboxypeptidase A4)
- ZNF93 (zinc finger protein 93)
- ARID4B (AT-rich interaction domain 4B)
- CFH (complement factor H)
- ATP5PO (ATP synthase peripheral stalk subunit OSCP)
- GUF1 (GTP binding elongation factor GUF1)
- ADCYAP1 (adenylate cyclase activating polypeptide 1)
- UBQLN2 (ubiquilin 2)
- SLC27A3 (solute carrier family 27 member 3)
- FBXL12 (F-box and leucine rich repeat protein 12)
- COL4A3 (collagen type IV alpha 3 chain)
- DNASE1L2 (deoxyribonuclease 1 like 2)
- APOOL (apolipoprotein O like)
- ZPBP (zona pellucida binding protein)
- MTNAP1 (mitochondrial nucleoid associated protein 1)
- SMNDC1 (survival motor neuron domain containing 1)
- EPN2 (epsin 2)
- ZNRF4 (zinc and ring finger 4)
- BEX4 (brain expressed X-linked 4)
- ACOX1 (acyl-CoA oxidase 1)
- MVB12B (multivesicular body subunit 12B)
- ARHGEF3 (Rho guanine nucleotide exchange factor 3)
- DPT (dermatopontin)
- SSBP2 (single stranded DNA binding protein 2)
- ATXN2L (ataxin 2 like)
- TRIM13 (tripartite motif containing 13)
- CD40 (CD40 molecule)
- GRID2 (glutamate ionotropic receptor delta type subunit 2)
- PRKAG2 (protein kinase AMP-activated non-catalytic subunit gamma 2)
- ADD3 (adducin 3)
- MAIP1 (matrix AAA peptidase interacting protein 1)
- EZH1 (enhancer of zeste 1 polycomb repressive complex 2 subunit)
- TFPI (tissue factor pathway inhibitor)
- GDI2 (GDP dissociation inhibitor 2)
- ADAMTS7 (ADAM metallopeptidase with thrombospondin type 1 motif 7)
- CNTN1 (contactin 1)
- CDH3 (cadherin 3)
- GP9 (glycoprotein IX platelet)
- DCAF10 (DDB1 and CUL4 associated factor 10)
- ASRGL1 (asparaginase and isoaspartyl peptidase 1)
- CYP2J2 (cytochrome P450 family 2 subfamily J member 2)
- CEP76 (centrosomal protein 76)
- ATP11B (ATPase phospholipid transporting 11B (putative))
- ZNF821 (zinc finger protein 821)
- PLS1 (plastin 1)
- CA14 (carbonic anhydrase 14)
- CHST5 (carbohydrate sulfotransferase 5)
- ZRSR2 (zinc finger CCCH-type, RNA binding motif and serine/arginine rich 2)
- CPS1 (carbamoyl-phosphate synthase 1)
- CPD (carboxypeptidase D)
- CROCC (ciliary rootlet coiled-coil, rootletin)
- IGF1R (insulin like growth factor 1 receptor)
- EHD2 (EH domain containing 2)
- DNAH9 (dynein axonemal heavy chain 9)
- ASB6 (ankyrin repeat and SOCS box containing 6)
- CRISP1 (cysteine rich secretory protein 1)
- ADAM10 (ADAM metallopeptidase domain 10)
- ASF1B (anti-silencing function 1B histone chaperone)
- QPCTL (glutaminyl-peptide cyclotransferase like)

Down-regulated or lower (43):
- TUBB6 (tubulin beta 6 class V)
- CLN3 (CLN3 lysosomal/endosomal transmembrane protein, battenin)
- IDE (insulin degrading enzyme)
- KIFBP (kinesin family binding protein)
- HLTF (helicase like transcription factor)
- NPR2 (natriuretic peptide receptor 2)
- ANAPC5 (anaphase promoting complex subunit 5)
- CD40 (CD40 molecule)
- ITM2B (integral membrane protein 2B)
- FMO2 (flavin containing dimethylaniline monoxygenase 2)
- ANK1 (ankyrin 1)
- BCLAF1 (BCL2 associated transcription factor 1)
- DNAH17 (dynein axonemal heavy chain 17)
- BAHD1 (bromo adjacent homology domain containing 1)
- KIF18B (kinesin family member 18B)
- EP300 (EP300 lysine acetyltransferase)
- ANKRD12 (ankyrin repeat domain 12)
- ZNF451 (zinc finger protein 451)
- PRB1 (proline rich protein BstNI subfamily 1)
- EPS15 (epidermal growth factor receptor pathway substrate 15)
- AP1M2 (adaptor related protein complex 1 subunit mu 2)
- ITFG1 (integrin alpha FG-GAP repeat containing 1)
- NRG1 (neuregulin 1)
- PPID (peptidylprolyl isomerase D)
- DNAJC4 (DnaJ heat shock protein family (Hsp40) member C4)
- B3GALT1 (beta-1,3-galactosyltransferase 1)
- HLF (HLF transcription factor, PAR bZIP family member)
- FN1 (fibronectin 1)
- FLAD1 (flavin adenine dinucleotide synthetase 1)
- DCAF7 (DDB1 and CUL4 associated factor 7)
- BRD4 (bromodomain containing 4)
- BLK (BLK proto-oncogene, Src family tyrosine kinase)
- BNC2 (basonuclin zinc finger protein 2)
- HSD17B12 (hydroxysteroid 17-beta dehydrogenase 12)
- NOSIP (nitric oxide synthase interacting protein)
- ASGR1 (asialoglycoprotein receptor 1)
- FGF12 (fibroblast growth factor 12)
- ATG9A (autophagy related 9A)
- HDLBP (high density lipoprotein binding protein)
- AFM (afamin)
- CACNA1I (calcium voltage-gated channel subunit alpha1 I)
- CD81 (CD81 molecule)
- ARL6IP4 (ARF like GTPase 6 interacting protein 4)
